Organism: Homo sapiens
Source: Enrichr library LINCS L1000 Chem Pert
Set type: genes differentially expressed after treatment with a drug or compound
Resource: https://clue.io/

Up-regulated or higher (32):
CA2, CCNA1, CITED2, CXADR, EIF5A, GGH, GNB5, H2AC6, H2BC12, HSPA8, IGLL1, INSM1, KLF11, MAPK13, MCUR1, MYBL1, NETO2, NT5E, OLFM1, PBX1, PDGFC, RANBP9, RTN3, SLC7A5, ST18,
STC1, SYT1, TSPAN7, UTP14A, VAV3, VDAC1, VSNL1

Down-regulated or lower (48):
- ABCA8 (ATP binding cassette subfamily A member 8)
- AKR1C1 (aldo-keto reductase family 1 member C1)
- AKR1C2 (aldo-keto reductase family 1 member C2)
- ALDH1A1 (aldehyde dehydrogenase 1 family member A1)
- ALDH1A3 (aldehyde dehydrogenase 1 family member A3)
- ARMCX3 (armadillo repeat containing X-linked 3)
- BLNK (B cell linker)
- BPIFA1 (BPI fold containing family A member 1)
- CAST (calpastatin)
- CD52 (CD52 molecule)
- CFI (complement factor I)
- CLU (clusterin)
- CSTA (cystatin A)
- DAPK1 (death associated protein kinase 1)
- DCN (decorin)
- EIF4B (eukaryotic translation initiation factor 4B)
- EIF5A (eukaryotic translation initiation factor 5A)
- FGG (fibrinogen gamma chain)
- FLRT3 (fibronectin leucine rich transmembrane protein 3)
- FOS (Fos proto-oncogene, AP-1 transcription factor subunit)
- GABRP (gamma-aminobutyric acid type A receptor subunit pi)
- HEATR1 (HEAT repeat containing 1)
- HLA-DQA1 (major histocompatibility complex, class II, DQ alpha 1)
- ITPR1 (inositol 1,4,5-trisphosphate receptor type 1)
- KRT15 (keratin 15)
- LAMA4 (laminin subunit alpha 4)
- LRRC17 (leucine rich repeat containing 17)
- LRRC41 (leucine rich repeat containing 41)
- LTF (lactotransferrin)
- LUM (lumican)
- MBP (myelin basic protein)
- MMP7 (matrix metallopeptidase 7)
- MYRF (myelin regulatory factor)
- PHYH (phytanoyl-CoA 2-hydroxylase)
- PLAC8 (placenta associated 8)
- PLEKHB1 (pleckstrin homology domain containing B1)
- PSCA (prostate stem cell antigen)
- PTGDS (prostaglandin D2 synthase)
- SEC22B (SEC22 homolog B, vesicle trafficking protein)
- SLC1A1 (solute carrier family 1 member 1)
- SLPI (secretory leukocyte peptidase inhibitor)
- SPINK1 (serine peptidase inhibitor Kazal type 1)
- SPRR3 (small proline rich protein 3)
- SULT1C2 (sulfotransferase family 1C member 2)
- TM9SF3 (transmembrane 9 superfamily member 3)
- TNFRSF21 (TNF receptor superfamily member 21)
- TRIM2 (tripartite motif containing 2)
- WFDC2 (WAP four-disulfide core domain 2)

Gene list: LJP009 PC3 24H-CC-401-3.33
